# CRCGN017_MCF10A.TP53.M_24H:B14

Organism: Homo sapiens
Source: Harmonizome dataset Carcinogenome Chemical Perturbation Carcinogenicity Signatures
Set type: small molecule perturbation
Association: gene-small molecule perturbation associations by differential expression of gene following small molecule perturbation
Measurement: gene expression by L1000 assay

indole 33.33 um perturbation at 24 h in MCF10A.TP53.M (Carcinogenome)

Increased expression (14):
- AGR2 (anterior gradient 2, protein disulphide isomerase family member)
- OLFML2B (olfactomedin like 2B)
- CNRIP1 (cannabinoid receptor interacting protein 1)
- KCTD5 (potassium channel tetramerization domain containing 5)
- TRIB1 (tribbles pseudokinase 1)
- ABHD4 (abhydrolase domain containing 4, N-acyl phospholipase B)
- DENND2D (DENN domain containing 2D)
- VAV3 (vav guanine nucleotide exchange factor 3)
- ACAA1 (acetyl-CoA acyltransferase 1)
- TGFBR2 (transforming growth factor beta receptor 2)
- PMS1 (PMS1 homolog 1, mismatch repair system component)
- LRPPRC (leucine rich pentatricopeptide repeat containing)
- SNAP25 (synaptosome associated protein 25)
- FAM216A (family with sequence similarity 216 member A)

Decreased expression (15):
- HACD3 (3-hydroxyacyl-CoA dehydratase 3)
- COG7 (component of oligomeric golgi complex 7)
- STUB1 (STIP1 homology and U-box containing protein 1)
- KIF14 (kinesin family member 14)
- CCDC86 (coiled-coil domain containing 86)
- CCNB1 (cyclin B1)
- MRPL30 (mitochondrial ribosomal protein L30)
- TSR3 (TSR3 ribosome maturation factor)
- UBFD1 (ubiquitin family domain containing 1)
- AGBL5 (AGBL carboxypeptidase 5)
- LCMT1 (leucine carboxyl methyltransferase 1)
- DNASE2 (deoxyribonuclease 2, lysosomal)
- G3BP1 (G3BP stress granule assembly factor 1)
- KNOP1 (lysine rich nucleolar protein 1)
- POMC (proopiomelanocortin)
